Organism: Homo sapiens
Source: Harmonizome dataset CMAP Signatures of Differentially Expressed Genes for Small Molecules
Set type: small molecule perturbation
Association: gene-small molecule associations by differential expression of gene following small molecule perturbation
Measurement: gene expression by microarray

Increased expression (98):
- ADAM22 (ADAM metallopeptidase domain 22)
- ADAMTS7 (ADAM metallopeptidase with thrombospondin type 1 motif 7)
- AJAP1 (adherens junctions associated protein 1)
- AKAP7 (A-kinase anchoring protein 7)
- ANGPTL2 (angiopoietin like 2)
- AZGP1 (alpha-2-glycoprotein 1, zinc-binding)
- BGN (biglycan)
- BORCS6 (BLOC-1 related complex subunit 6)
- CA1 (carbonic anhydrase 1)
- CCKAR (cholecystokinin A receptor)
- CDH2 (cadherin 2)
- CDKN2A (cyclin dependent kinase inhibitor 2A)
- CHGA (chromogranin A)
- CHST5 (carbohydrate sulfotransferase 5)
- CLDN17 (claudin 17)
- CNKSR2 (connector enhancer of kinase suppressor of Ras 2)
- CNOT9 (CCR4-NOT transcription complex subunit 9)
- COL1A1 (collagen type I alpha 1 chain)
- CSHL1 (chorionic somatomammotropin hormone like 1)
- CYP7B1 (cytochrome P450 family 7 subfamily B member 1)
- DCBLD2 (discoidin, CUB and LCCL domain containing 2)
- DCHS1 (dachsous cadherin-related 1)
- DCLK2 (doublecortin like kinase 2)
- DDX28 (DEAD-box helicase 28)
- DMPK (DM1 protein kinase)
- DPF1 (double PHD fingers 1)
- DYRK1B (dual specificity tyrosine phosphorylation regulated kinase 1B)
- ETV4 (ETS variant transcription factor 4)
- FABP3 (fatty acid binding protein 3)
- FRMD8 (FERM domain containing 8)
- FUT6 (fucosyltransferase 6)
- GABARAPL1 (GABA type A receptor associated protein like 1)
- GPLD1 (glycosylphosphatidylinositol specific phospholipase D1)
- GREB1L (GREB1 like retinoic acid receptor coactivator)
- GRPR (gastrin releasing peptide receptor)
- HAPLN1 (hyaluronan and proteoglycan link protein 1)
- HYAL3 (hyaluronidase 3)
- ISL1 (ISL LIM homeobox 1)
- KIAA0509
- KIF1C (kinesin family member 1C)
- KRT14 (keratin 14)
- LAMA4 (laminin subunit alpha 4)
- LDB3 (LIM domain binding 3)
- LOC284244
- LRP12 (LDL receptor related protein 12)
- MEP1B (meprin A subunit beta)
- MIER2 (MIER family member 2)
- MUSK (muscle associated receptor tyrosine kinase)
- MXD4 (MAX dimerization protein 4)
- NAG18
- NOX5 (NADPH oxidase 5)
- NXF2 (nuclear RNA export factor 2)
- NXPE3 (neurexophilin and PC-esterase domain family member 3)
- OPCML (opioid binding protein/cell adhesion molecule like)
- OR10C1 (olfactory receptor family 10 subfamily C member 1)
- PADI1 (peptidyl arginine deiminase 1)
- PBOV1 (prostate and breast cancer overexpressed 1)
- PDGFD (platelet derived growth factor D)
- PLEKHF1 (pleckstrin homology and FYVE domain containing 1)
- PLTP (phospholipid transfer protein)
- PRDM14 (PR/SET domain 14)
- PSCA (prostate stem cell antigen)
- PTCRA (pre T cell antigen receptor alpha)
- PTGER3 (prostaglandin E receptor 3)
- PTPN7 (protein tyrosine phosphatase non-receptor type 7)
- RAB3GAP2 (RAB3 GTPase activating non-catalytic protein subunit 2)
- RAB6A (RAB6A, member RAS oncogene family)
- RAP1GAP (RAP1 GTPase activating protein)
- RBFOX1 (RNA binding fox-1 homolog 1)
- RBP4 (retinol binding protein 4)
- RFPL1 (ret finger protein like 1)
- RHBG (Rh family B glycoprotein)
- RNF125 (ring finger protein 125)
- RNF126P1 (ring finger protein 126 pseudogene 1)
- SATB2 (SATB homeobox 2)
- SCGB1A1 (secretoglobin family 1A member 1)
- SCN10A (sodium voltage-gated channel alpha subunit 10)
- SEMA6A (semaphorin 6A)
- SFI1 (SFI1 centrin binding protein)
- SFTPD (surfactant protein D)
- SIGLEC8 (sialic acid binding Ig like lectin 8)
- SLC18A2 (solute carrier family 18 member A2)
- SOAT2 (sterol O-acyltransferase 2)
- SPOCK3 (SPARC (osteonectin), cwcv and kazal like domains proteoglycan 3)
- TBC1D2 (TBC1 domain family member 2)
- TIAM2 (TIAM Rac1 associated GEF 2)
- TINAGL1 (tubulointerstitial nephritis antigen like 1)
- TJAP1 (tight junction associated protein 1)
- TLX2 (T cell leukemia homeobox 2)
- TOP3A (DNA topoisomerase III alpha)
- TP53I11 (tumor protein p53 inducible protein 11)
- TRIM15 (tripartite motif containing 15)
- VSIG4 (V-set and immunoglobulin domain containing 4)
- WIPI2 (WD repeat domain, phosphoinositide interacting 2)
- YY2 (YY2 transcription factor)
- ZNF440 (zinc finger protein 440)
- ZNF76 (zinc finger protein 76)
- ZRSR2P1 (ZRSR2 pseudogene 1)

Decreased expression (98):
DMTN, OR2F1, DOC2A, TESK1, RUNDC3B, NFE2L3, NOL12, LZTS3, B3GNT3, ELSPBP1, ENTREP1, FBXO5, KCNMB3, ZNF665, ABL2, LIN7A, VPS54, QPCTL, KAT2A, MGC12488, GMEB1, CABYR, NCALD, IFI6, ZNF668,
PER3, ADM, MTCP1, ACAD10, CGA, MAP6D1, SAMD9, GPATCH2L, DUSP2, TMC7, PARP12, GFOD1, ROBO3, DNAL4, RPRM, H4C6, ZNF10, EXD3, PCSK7, TNKS2, CEMIP2, FIG4, ZNHIT2, CDADC1, FKBP10,
PCDHB8, MKNK2, NKAIN1, NPTX1, EGFL7, PLA2G4C, SGCG, NFKBIL1, EMSY, MT1H, DDX54, CCDC6, NALF1, PCDHB13, CDC42EP1, A4GALT, BCL11B, PIP5K1A, ULBP2, GAB2, MANBA, VIPR1, NT5E, SMARCD3, INPP1,
ZNF136, SLC8B1, ZNF189, HIRA, ZNF623, CRYBG3, APLP1, UBTD1, CAMK1, KDM8, TH, MED22, CLSTN2, MAP3K8, ZNF329, RASSF1, F2R, USB1, ARHGDIG, RPH3AL, PRPH, CD8A, SYBU

Set: bromopride-4741
